Perturb_7569_OE_circANRIL_SRP333166
Homo sapiens, Harmonizome dataset PerturbAtlas Signatures of Differentially Expressed Genes for Gene Perturbations

OE perturbation targeting circANRIL in HEK293T cell line (Study accession: SRP333166) (PerturbAtlas)

Set type: gene perturbation
Association: gene-gene perturbation associations by differential expression of gene A following perturbation of gene B
Measurement: gene expression by RNA-seq

Increased expression (100):
- AMD1 (adenosylmethionine decarboxylase 1)
- GAL (galanin and GMAP prepropeptide)
- SLMAP (sarcolemma associated protein)
- PPARGC1B (PPARG coactivator 1 beta)
- HEATR1 (HEAT repeat containing 1)
- GNL3 (G protein nucleolar 3)
- PLAGL1 (PLAG1 like zinc finger 1)
- EXO1 (exonuclease 1)
- EXOG (exo/endonuclease G)
- NPM1 (nucleophosmin 1)
- PAICS (phosphoribosylaminoimidazole carboxylase and phosphoribosylaminoimidazolesuccinocarboxamide synthase)
- MAP7D3 (MAP7 domain containing 3)
- UTP15 (UTP15 small subunit processome component)
- UBP1 (upstream binding protein 1)
- FGFR3 (fibroblast growth factor receptor 3)
- NAA15 (N-alpha-acetyltransferase 15, NatA auxiliary subunit)
- EIF5 (eukaryotic translation initiation factor 5)
- TOMM70 (translocase of outer mitochondrial membrane 70)
- RBM3 (RNA binding motif protein 3)
- TNIP1 (TNFAIP3 interacting protein 1)
- SNX5 (sorting nexin 5)
- SLC16A1 (solute carrier family 16 member 1)
- KBTBD6 (kelch repeat and BTB domain containing 6)
- LARS2 (leucyl-tRNA synthetase 2, mitochondrial)
- IMPDH2 (inosine monophosphate dehydrogenase 2)
- ZNF503 (zinc finger protein 503)
- ABHD10 (abhydrolase domain containing 10, depalmitoylase)
- LTV1 (LTV1 ribosome biogenesis factor)
- MYC (MYC proto-oncogene, bHLH transcription factor)
- AMOT (angiomotin)
- PRPF38B (pre-mRNA processing factor 38B)
- HNRNPDL (heterogeneous nuclear ribonucleoprotein D like)
- DUSP7 (dual specificity phosphatase 7)
- HEY1 (hes related family bHLH transcription factor with YRPW motif 1)
- ZIC2 (Zic family zinc finger 2)
- CDV3 (CDV3 homolog)
- SERBP1 (SERPINE1 mRNA binding protein 1)
- NOP16 (NOP16 nucleolar protein)
- MORF4L2 (mortality factor 4 like 2)
- FBRSL1 (fibrosin like 1)
- ATP6V1A (ATPase H+ transporting V1 subunit A)
- RPL22L1 (ribosomal protein L22 like 1)
- SRSF5 (serine and arginine rich splicing factor 5)
- ZNF589 (zinc finger protein 589)
- PYCR1 (pyrroline-5-carboxylate reductase 1)
- CDC7 (cell division cycle 7)
- SH3PXD2A (SH3 and PX domains 2A)
- ZIC5 (Zic family zinc finger 5)
- GPATCH4 (G-patch domain containing 4 (gene/pseudogene))
- USP1 (ubiquitin specific peptidase 1)
- ABCE1 (ATP binding cassette subfamily E member 1)
- NBN (nibrin)
- PCDH10 (protocadherin 10)
- OGT (O-linked N-acetylglucosamine (GlcNAc) transferase)
- WDR3 (WD repeat domain 3)
- AHCTF1 (AT-hook containing transcription factor 1)
- SLC6A15 (solute carrier family 6 member 15)
- WDR43 (WD repeat domain 43)
- EPRS1 (glutamyl-prolyl-tRNA synthetase 1)
- DKC1 (dyskerin pseudouridine synthase 1)
- RABGGTB (Rab geranylgeranyltransferase subunit beta)
- CHCHD10 (coiled-coil-helix-coiled-coil-helix domain containing 10)
- KLK2 (kallikrein related peptidase 2)
- CDCA7 (cell division cycle associated 7)
- LYAR (Ly1 antibody reactive)
- FUBP1 (far upstream element binding protein 1)
- CNGB1 (cyclic nucleotide gated channel subunit beta 1)
- TGS1 (trimethylguanosine synthase 1)
- PPAT (phosphoribosyl pyrophosphate amidotransferase)
- SMARCC1 (SWI/SNF related BAF chromatin remodeling complex subunit C1)
- HOXA5 (homeobox A5)
- NAA50 (N-alpha-acetyltransferase 50, NatE catalytic subunit)
- RBM25 (RNA binding motif protein 25)
- GFM1 (G elongation factor mitochondrial 1)
- ZNF703 (zinc finger protein 703)
- RIOX2 (ribosomal oxygenase 2)
- QTRT2 (queuine tRNA-ribosyltransferase accessory subunit 2)
- EN2 (engrailed homeobox 2)
- TOP2B (DNA topoisomerase II beta)
- MID1IP1 (MID1 interacting protein 1)
- U2SURP (U2 snRNP associated SURP domain containing)
- DDX21 (DExD-box helicase 21)
- ADAT2 (adenosine deaminase tRNA specific 2)
- TAF1D (TATA-box binding protein associated factor, RNA polymerase I subunit D)
- HMGN5 (high mobility group nucleosome binding domain 5)
- DCP1A (decapping mRNA 1A)
- TRMT10C (tRNA methyltransferase 10C, mitochondrial RNase P subunit)
- DCAF16 (DDB1 and CUL4 associated factor 16)
- DDX55 (DEAD-box helicase 55)
- LRATD2 (LRAT domain containing 2)
- SLC7A5 (solute carrier family 7 member 5)
- NAT10 (N-acetyltransferase 10)
- PTBP2 (polypyrimidine tract binding protein 2)
- RFC3 (replication factor C subunit 3)
- CDC25A (cell division cycle 25A)
- HMGB1 (high mobility group box 1)
- PUS7 (pseudouridine synthase 7)
- PYGL (glycogen phosphorylase L)
- HOXD13 (homeobox D13)
- CA2 (carbonic anhydrase 2)

Decreased expression (100):
P3H2 WWC3 CDKN1A IFI6 CAMK1D SNPH IRS1 RAPSN TRAM2 MFAP2 LBH LIMD2 RASSF2 HLA-DPA1 NEFL SPINT1 APCDD1 PIEZO2 SCIN PRSS23 COL2A1 TRIB2 VLDLR DPYSL2 TLX1
TNC CACNA1G CRLF1 CLIP3 RUNX3 GMPR HID1 HSPA2 SLC2A3 CADM4 FKBP9 OAS3 COL4A4 SLFN11 DDR1 CLSTN2 FAM131B SGPP2 NIBAN1 GFRA1 JAG1 ADAMTS5 CSRP1 SLCO3A1 TMOD1
COL14A1 SIRPA MDGA1 MAPK4 NEDD9 TMBIM1 CDH11 ZSCAN18 MAP3K10 ASTN1 PALM MAOA BASP1 GARRE1 TMEM255A SYT9 MEIS3 QPCT NPTXR GPC3 FLRT2 CD24 H1-2 CTSZ COL21A1
ULK2 ABHD8 MAPK13 TIMP2 FADS1 MMP2 CARD11 COL12A1 MMP15 GPRC5A KIF1A AGRN RPRM MTCL2 PHLDA3 IGFBP7 IGFBP5 TMEM132E PEG10 RND2 KRT9 EDIL3 LGALS3BP ROR2 SNX19
